Organism: Homo sapiens
Source: Harmonizome dataset CM4AI KOLF21J CRISPRi Gene Perturbation Atlas
Set type: gene perturbation
Association: gene-gene perturbation associations by differential expression of gene A following perturbation of gene B
Measurement: gene expression by RNA-seq

Increased expression (229):
P2RX1, VWA3B, TMPRSS15, ITGB7, PAPOLB, TAS1R1, RAPSN, CDKN2A, USP50, CCDC121, OR2F1, MCHR1, MAGED4, CASQ1, CNR2, PITX3, SPOCK2, CRYBB3, MPIG6B, SPMIP7, PGAM4, HPGD, CARD18, UCN, HAS1,
TRIM77, OR52A5, ADH1B, RSPO3, SULT1A4, MBD3L3, UCP1, KRT23, OR2A42, FGL1, CES1, SLC25A41, SFTPC, FLOT1, LVRN, MPP4, CHRNB3, HMX3, MPO, CORO6, ATOH8, FAM216B, NAA11, RFX6, CCDC38,
C8orf74, RTP4, FABP12, UBA7, DDX53, ASB15, TACR2, GATA4, TSPAN1, TTR, MYEOV, TMPRSS4, TAF9B, MLN, FRG2C, ZNF721, CES4A, DERPC, H2BW2, ACP4, TRIM75, CALHM4, H2BK1, CNTFR, ATP2B3,
S100P, LRRD1, TNFRSF13B, FAM90A26, TSSK4, RAB6D, TBX20, RS1, NKX2-5, GGT5, LTBP2, CLDN2, MAL, SLC45A2, SLAMF1, TBX3, GLP2R, INSRR, SPMIP1, RNASE6, TRADD, GALNTL5, RAB40AL, PATE4, KCNK9,
ALAS2, MORC1, IGF2, CFAP47, CHRNA6, MAGEB17, BARHL2, SCGB1A1, DEFB118, FGB, LCT, GP2, CHI3L1, NIPAL4, GOLGA6D, GOLGA6A, ALDH3B2, MKRN3, C2orf66, TAS2R50, LYL1, ISL1, LRRIQ3, CPSF4L, BTNL3,
THTPA, IL1A, MORN5, DCAF8L2, GOLGA8R, PADI6, PPP1R3G, ADGRF5, SLC6A13, TAS2R41, MYADML2, SHISA3, OSR1, GALNT5, CASQ2, GAS2L2, ASCL5, GALP, C10orf90, MAGEA9B, SLITRK6, FITM1, FUT6, CHRM4, LYZ,
CGA, RGS8, S1PR3, CES3, BEAN1, DGAT2, NMD3, PTGS1, SH3GL2, ATOSA, TBC1D4, NDUFB4, PPM1D, VRK2, RAB38, SDCCAG8, CAMSAP2, CEP43, GPR3, MIEN1, KHNYN, VCPIP1, IL11, HIC1, KGD4,
AUH, SLC38A12, ERVW-1, PCDHA7, TLR4, RBM27, CYSRT1, ZNF589, AFF2, CHAMP1, POC1A, BIRC6, TERF1, UBA2, PGD, MIEF1, ZNF444, SMIM47, CMYA5, CCT5, SEMA6C, SLC14A1, RPL3L, ZNF852, RNF39,
PCDHB16, PTPRZ1, MTBP, IFIT3, MELTF, PFKFB3, KDELR2, GABRQ, IRF2BPL, FKBP1B, STX6, CDH7, FCF1, YES1, CPT1C, MRPS15, SLC38A1, DDX5, NTAN1, ZNF892, CHD8, KBTBD2, HPCA, HILPDA, ECT2,
MCM10, WDR26, MAP2K4, RUBCNL

Decreased expression (103):
- LCP2 (lymphocyte cytosolic protein 2)
- GH2 (growth hormone 2)
- ZDHHC11B (zDHHC palmitoyltransferase 11B (putative))
- PCDHA1 (protocadherin alpha 1)
- P2RX3 (purinergic receptor P2X 3)
- ULBP3 (UL16 binding protein 3)
- SAMD11 (sterile alpha motif domain containing 11)
- GNMT (glycine N-methyltransferase)
- SIK1 (salt inducible kinase 1)
- SAMD13 (sterile alpha motif domain containing 13)
- ABCG5 (ATP binding cassette subfamily G member 5)
- SPRR2F (small proline rich protein 2F)
- F7 (coagulation factor VII)
- EXOC1L (exocyst complex component 1 like)
- SPNS2 (SPNS lysolipid transporter 2, sphingosine-1-phosphate)
- GNRHR (gonadotropin releasing hormone receptor)
- TMC2 (transmembrane channel like 2)
- CHRNB2 (cholinergic receptor nicotinic beta 2 subunit)
- VPREB3 (V-set pre-B cell surrogate light chain 3)
- LYVE1 (lymphatic vessel endothelial hyaluronan receptor 1)
- APLN (apelin)
- LIX1 (limb and CNS expressed 1)
- PIRT (phosphoinositide interacting regulator of transient receptor potential channels)
- CFAP99 (cilia and flagella associated protein 99)
- ADRB1 (adrenoceptor beta 1)
- NKX3-1 (NK3 homeobox 1)
- RNF17 (ring finger protein 17)
- CD6 (CD6 molecule)
- ENTHD1 (ENTH domain containing 1)
- CCNB3 (cyclin B3)
- GNB1 (G protein subunit beta 1)
- SLC38A8 (solute carrier family 38 member 8)
- A1CF (APOBEC1 complementation factor)
- CD86 (CD86 molecule)
- LY6G6D (lymphocyte antigen 6 family member G6D)
- PLCD4 (phospholipase C delta 4)
- VTCN1 (V-set domain containing T cell activation inhibitor 1)
- ETNPPL (ethanolamine-phosphate phospho-lyase)
- RELA (RELA proto-oncogene, NF-kB subunit)
- GAP43 (growth associated protein 43)
- DHX36 (DEAH-box helicase 36)
- ACE (angiotensin I converting enzyme)
- KLF15 (KLF transcription factor 15)
- RNASE4 (ribonuclease A family member 4)
- PRXL2B (peroxiredoxin like 2B)
- SOX21 (SRY-box transcription factor 21)
- ALG1L2 (ALG1 chitobiosyldiphosphodolichol beta-mannosyltransferase like 2)
- TMEM109 (transmembrane protein 109)
- SHC2 (SHC adaptor protein 2)
- FRRS1 (ferric chelate reductase 1)
- SHISAL2A (shisa like 2A)
- NKD2 (NKD inhibitor of Wnt signaling pathway 2)
- AVEN (apoptosis and caspase activation inhibitor)
- VOPP1 (VOPP1 WW domain binding protein)
- TXNRD3 (thioredoxin reductase 3)
- PDHB (pyruvate dehydrogenase E1 subunit beta)
- COMMD7 (COMM domain containing 7)
- PPM1G (protein phosphatase, Mg2+/Mn2+ dependent 1G)
- PEBP1 (phosphatidylethanolamine binding protein 1)
- CACNA2D4 (calcium voltage-gated channel auxiliary subunit alpha2delta 4)
- TFF3 (trefoil factor 3)
- SCN7A (sodium voltage-gated channel alpha subunit 7)
- CFAP68 (cilia and flagella associated protein 68)
- PPP4R1 (protein phosphatase 4 regulatory subunit 1)
- ZGLP1 (zinc finger GATA like protein 1)
- SCNN1B (sodium channel epithelial 1 subunit beta)
- KLF4 (KLF transcription factor 4)
- ACSBG2 (acyl-CoA synthetase bubblegum family member 2)
- SLC44A2 (solute carrier family 44 member 2 (CTL2 blood group))
- STEAP3 (STEAP3 metalloreductase)
- SPOCK3 (SPARC (osteonectin), cwcv and kazal like domains proteoglycan 3)
- HYPK (huntingtin interacting protein K)
- QPCTL (glutaminyl-peptide cyclotransferase like)
- EYA4 (EYA transcriptional coactivator and phosphatase 4)
- RPN1 (ribophorin I)
- FBXO6 (F-box protein 6)
- C2orf80 (chromosome 2 open reading frame 80)
- SLC16A8 (solute carrier family 16 member 8)
- NLRC4 (NLR family CARD domain containing 4)
- SAT1 (spermidine/spermine N1-acetyltransferase 1)
- OLA1 (Obg like ATPase 1)
- SHMT2 (serine hydroxymethyltransferase 2)
- HMX2 (H6 family homeobox 2)
- NCBP2 (nuclear cap binding protein subunit 2)
- KLHL8 (kelch like family member 8)
- RBMX2 (RNA binding motif protein X-linked 2)
- PPP1R9B (protein phosphatase 1 regulatory subunit 9B)
- COG3 (component of oligomeric golgi complex 3)
- RABL2B (RAB, member of RAS oncogene family like 2B)
- APOLTP (apolipoprotein lipid transfer particle homolog)
- APH1B (aph-1B gamma-secretase subunit)
- SPEG (striated muscle enriched protein kinase)
- RPRD1A (regulation of nuclear pre-mRNA domain containing 1A)
- TTC31 (tetratricopeptide repeat domain 31)
- PPFIA3 (PPFI scaffold protein A3)
- PDCD11 (programmed cell death 11)
- UNC79 (unc-79 subunit of NALCN channel complex)
- E2F2 (E2F transcription factor 2)
- UGCG (UDP-glucose ceramide glucosyltransferase)
- KCNE3 (potassium voltage-gated channel subfamily E regulatory subunit 3)
- SMIM7 (small integral membrane protein 7)
- ATP5PB (ATP synthase peripheral stalk-membrane subunit b)
- POLR2D (RNA polymerase II subunit D)

Gene set: ETV2
ets variant 2.  (NCBI Entrez Gene Database, 2116)
